Organism: Homo sapiens
Source: Enrichr library LINCS L1000 Chem Pert
Set type: genes differentially expressed after treatment with a drug or compound
Resource: https://clue.io/

Up-regulated or higher (63):
- ADCY2 (adenylate cyclase 2)
- AGL (amylo-alpha-1,6-glucosidase and 4-alpha-glucanotransferase)
- AKR1C3 (aldo-keto reductase family 1 member C3)
- ALG8 (ALG8 alpha-1,3-glucosyltransferase)
- ALPL (alkaline phosphatase, biomineralization associated)
- AMDHD2 (amidohydrolase domain containing 2)
- APOE (apolipoprotein E)
- ARHGAP28 (Rho GTPase activating protein 28)
- ATP2B1 (ATPase plasma membrane Ca2+ transporting 1)
- BBLN (bublin coiled coil protein)
- C5 (complement C5)
- CASKIN2 (CASK interacting protein 2)
- CAV2 (caveolin 2)
- CBLL1 (Cbl proto-oncogene like 1)
- CCDC91 (coiled-coil domain containing 91)
- CCHCR1 (coiled-coil alpha-helical rod protein 1)
- CDC27 (cell division cycle 27)
- CNOT8 (CCR4-NOT transcription complex subunit 8)
- CRB1 (crumbs cell polarity complex component 1)
- DCAF11 (DDB1 and CUL4 associated factor 11)
- FAM131B (family with sequence similarity 131 member B)
- FDPS (farnesyl diphosphate synthase)
- FSD1 (fibronectin type III and SPRY domain containing 1)
- GALR2 (galanin receptor 2)
- GYS1 (glycogen synthase 1)
- HACD3 (3-hydroxyacyl-CoA dehydratase 3)
- HSPA13 (heat shock protein family A (Hsp70) member 13)
- HSPH1 (heat shock protein family H (Hsp110) member 1)
- HUNK (hormonally up-regulated Neu-associated kinase)
- HUS1 (HUS1 checkpoint clamp component)
- IDH3A (isocitrate dehydrogenase (NAD(+)) 3 catalytic subunit alpha)
- ITGA4 (integrin subunit alpha 4)
- ITIH3 (inter-alpha-trypsin inhibitor heavy chain 3)
- ITPR1 (inositol 1,4,5-trisphosphate receptor type 1)
- KCND3 (potassium voltage-gated channel subfamily D member 3)
- KCNJ12 (potassium inwardly rectifying channel subfamily J member 12)
- KCNK7 (potassium two pore domain channel subfamily K member 7)
- KRT19P2 (keratin 19 pseudogene 2)
- LOXL1 (lysyl oxidase like 1)
- MFNG (MFNG O-fucosylpeptide 3-beta-N-acetylglucosaminyltransferase)
- NEU2 (neuraminidase 2)
- NOS3 (nitric oxide synthase 3)
- ODAD2 (outer dynein arm docking complex subunit 2)
- OGT (O-linked N-acetylglucosamine (GlcNAc) transferase)
- OR7A5 (olfactory receptor family 7 subfamily A member 5)
- OR7E47P (olfactory receptor family 7 subfamily E member 47 pseudogene)
- P2RY14 (purinergic receptor P2Y14)
- P2RY2 (purinergic receptor P2Y2)
- PATJ (PATJ crumbs cell polarity complex component)
- PGGT1B (protein geranylgeranyltransferase type I subunit beta)
- PRDM16 (PR/SET domain 16)
- PROM1 (prominin 1)
- RNH1 (ribonuclease/angiogenin inhibitor 1)
- RTN3 (reticulon 3)
- SMC1A (structural maintenance of chromosomes 1A)
- TBC1D1 (TBC1 domain family member 1)
- WASHC3 (WASH complex subunit 3)
- WWOX (WW domain containing oxidoreductase)
- XK (X-linked Kx blood group antigen, Kell and VPS13A binding protein)
- ZWILCH (zwilch kinetochore protein)
- ZWINT (ZW10 interacting kinetochore protein)
- ZXDB (zinc finger X-linked duplicated B)
- ZXDC (ZXD family zinc finger C)

Down-regulated or lower (25):
- AMBN (ameloblastin)
- ANO1 (anoctamin 1)
- ARID4A (AT-rich interaction domain 4A)
- ASPH (aspartate beta-hydroxylase)
- BRD7 (bromodomain containing 7)
- CCL5 (C-C motif chemokine ligand 5)
- CDV3 (CDV3 homolog)
- CENPE (centromere protein E)
- CHD4 (chromodomain helicase DNA binding protein 4)
- CHRNG (cholinergic receptor nicotinic gamma subunit)
- CLEC7A (C-type lectin domain containing 7A)
- DAXX (death domain associated protein)
- EHD1 (EH domain containing 1)
- GPX3 (glutathione peroxidase 3)
- HCG4 (HLA complex group 4)
- HLA-DMA (major histocompatibility complex, class II, DM alpha)
- HROB (homologous recombination factor with OB-fold)
- LINC01565 (long independently transcribed non-coding RNA 1565)
- NOP14-AS1 (NOP14 antisense RNA 1)
- NPRL3 (NPR3 like, GATOR1 complex subunit)
- NTRK2 (neurotrophic receptor tyrosine kinase 2)
- PUM2 (pumilio RNA binding family member 2)
- RAB27A (RAB27A, member RAS oncogene family)
- RENBP (renin binding protein)
- SCARB1 (scavenger receptor class B member 1)

Set: CPC014 A375 6H-BRD-K83691318-10.0
